UQCRC2
Homo sapiens, CM4AI KOLF21J CRISPRi Gene Perturbation Atlas, Harmonizome

Up-regulated genes (214):
ABCG8, ACP3, ACP4, ACTA1, ADAM20, ADAM21, ADRA2A, ALOX15, ANKZF1, ANP32B, APOE, APTX, ARG1, ARLN, ARMC6, ARRDC2, ASB2, ASNS, ATP5PD, AURKB, BEAN1, BSX, BTBD18, C12orf42, C2CD4B,
C6orf118, C6orf52, C8orf48, C8orf74, CACNA1F, CBLN1, CCDC74B, CD22, CDH22, CDH9, CFAP126, CFAP52, CFAP57, CHRDL1, CHRNA1, CHRNA10, CIMIP4, CLP1, CLPSL1, COQ2, CSK, CSPG4, CSTA, CTF1, CTU1,
CXorf65, CYS1, DLX4, DNAJC5G, DPF3, DPRX, DRC1, EHBP1L1, EIF3D, ELP6, EMG1, ENTPD8, ERMN, FGF22, FGF23, FOXI3, FSD2, G0S2, GATA2, GCLM, GIPC3, GIPR, GREB1, H1-2, H2BC1,
HCST, HEMK2, HES3, HGF, HIP1R, HIPK4, HLA-C, HNMT, HPGD, HRH4, HTD2, IL16, IL5RA, ILDR1, ILDR2, IRF7, ISG20, ITFG1, KCNJ4, KLF12, KMO, LAMB3, LMNTD1, LOC107986837, LOC124904542,
LORICRIN, LRRC24, LRRC61, LRRC73, LSMEM2, LSP1, LTB4R, LY6L, MAGIX, MAMDC4, MBD4, MBOAT4, MED28, MEIOB, MEPE, MMP12, MMP20, MTF2, MTNR1B, MYADML2, MYCT1, MYH13, NECAP2, NHLRC1, NPPC,
NUP98, NYAP1, OLFM3, OR2B6, OR56A4, OR8D4, OSTN, PARP15, PATL2, PCDHGA10, PGBD2, PHACTR3, PI4K2A, PITX3, PKDREJ, POMC, PRDX4, PROB1, PRODH, PRRT4, PRSS53, PSAP, PTPN20, QDPR, RAB33A,
RAB3IL1, RAG2, RASA4B, RASL12, RNF128, ROM1, RPGR, RPL29, RPL32, RPL34, RPL36, RPS11, RPS12, RPS14, RPS28, RUNDC3B, RXFP1, SEC16A, SERTM1, SFTA2, SLC10A1, SLC15A5, SLC26A8, SLC28A2, SLC30A4,
SLC35E3, SLC47A2, SLC5A7, SLC60A1, SLC6A3, SLC9A2, SLFN14, SPMIP8, SSR4, ST18, SULT6B1, SYCP1, SYT12, SYTL3, TBC1D10A, TBC1D10B, TBX1, TBX22, TCAP, TDRD10, TECTA, TGFB3, TKT, TOLLIP, TTBK1,
TUBA8, TXNL4A, UBA7, UFSP1, UGT1A1, UPK1A, UPK3BL2, VILL, VTCN1, WDR33, WDR5B, ZNF436, ZNF688, ZSCAN22
